TGF Beta-1 Human Recombinant-5 ng/ml in DMSO-Rat-Primary rat hepatocytes-1d
Rattus norvegicus, Enrichr library DrugMatrix

Set type: genes differentially expressed in rat or human cells and tissues after a compound
Resource: https://ntp.niehs.nih.gov/drugmatrix/

Up-regulated or higher (215):
Abcc1, Abi1, Acaa2, Acta2, Adora3, Afg3l2, Agt, Akr1c14, Alb, Amfr, Anapc11, Ang, Anp32a, Aox1, Apcs, Apoa2, Atp5f1a, Atp5f1c, Atp5mc1, Baat, Bach1, Bag3, Bmp1, Bnip3l, Brd2,
Btg2, C13h1orf115, Canx, Ccdc86, Ccl2, Ccng1, Cd14, Cd2ap, Cdv3l1, Cideb, Clcn1, Cldn3, Clu, Cmpk1, Cnn2, Col18a1, Comt, Copz1, Cox17, Cox18, Creg1, Cryab, Cxcl16, Cyp3a23-3a1, Cyp4f6,
Ddi2, Dnajc3, Dnpep, Dus1l, Dusp2, Eef1b2, Eif2s1, Eif3a, Eif4a1, Epcam, Ephx1, Etf1, F10, Faap24, Fam111a, Fat1, Fst, Fth1, Furin, Gc, Gclc, Gdi2, Glb1, Glod5, Gpx3,
Gsr, Gsta2, Gstp1, Gstt3, Hmga2, Hmox1, Hnrnpf, Hprt1, Hsd17b6, Hspa8, Hspb8, Ibsp, Ifrd1, Inhbe, Ints13, Itgb1, Kank1, Kcna2, Khk, Pnp, Kpna3, Lamp2, Ldhal1, Lgals8, LOC100125365,
Lsm14a, Lurap1l, Mag, Map2k1, Map2k5, Med1, Mgat3, Mgat4b, Mpp1, Mrpl43, Mrpl53, Mterf4, Mtpn, Ndel1, Nek9, Nlgn2, Nptxr, Nsun2, Odc1, Oser1, Osgin1, Ostf1, P4ha2, Pabir1, Pecr,
Pelo, Perp, Pgap6, Pgrmc1, Phlda3, Pkp2, Pmvk, Pnpla2, Popdc2, Ppp2cb, Ppp3r1, Prelid1, Prkci, Psma1, Psma2, Psma4, Psmb3, Psmb4, Psmb7, Psmc1, Psme3, Psme4, Pts, Pttg1ip, Ran,
Rarres2, Reep6, Retsat, Rexo4, Rhoa, Rnf10, Rpl12, Rpl6, Rps11, Rps3a, S100a10, Sars1, Sdhb, Selenop, Septin2, Serpina10, Serpina3m, Serping1, Sertad1, Skap2, Slc22a1, Slc22a18, Slc35f5, Slc39a4, Slc3a2,
Slc6a18, Slpi, Smad5, Spcs3, Srrm2, Srsf11, Srsf5, Srxn1, Stap2, Stat3, Stip1, Tacr1, Tardbp, Tcp1, Tes, Tgoln2, Tmem176a, Tnfrsf12a, Tnpo3, Tns1, Tpm4, Tsku, Tubb4b, Txn1, Ube2g2,
Ube2j2, Ube2z, Ubl3, Ugdh, UGT1A6, Vdac2, Vdac3, Vkorc1, Vps51, Wbp1l, Wfdc2, Xpo1, Ybx1, Zfp36l1, Zwint

Down-regulated or lower (385):
RGD1563521, C9, Jtb, Pawr, Cstb, Ddx6, Rab11a, Rbp1, Tmem205, Atp5po, Hmg20b, Calm3, Vps72, Sptbn1, Pdcd6ip, Vps9d1, Bola1, Sft2d2, Cox5a, Gpnmb, Dpm2, Hikeshi, Lrrc42, Mgmt, Eif4ebp1,
Txndc12, Ninj1, Ca3, Aldh3a2, Naxe, Plbd2, Dynll1, Nipsnap1, Ccz1, Yipf5, Hspe1, Ip6k1, Fads1, Grpel1, Rpl29, Myh9, Hp, Mdh2, Psmc2, Timm8a1, Mrps33, Rbis, Sub1, Tmem9b, Armc10,
Arl6, Magt1, Med25, C1h11orf98, Mgst1, Psme2, Calm2, Lsm5, Xpo7, Tpd52l2, Tubb5, Iftap, Pitrm1, Serpina3n, Fads3, Fcf1, Hif1a, Dync1i2, Npm1, Gspt1, Ttyh3, RGD1565157, Coa5, Lsr, Sod2,
Ethe1, Pon2, Uqcrc2, Decr1, Rps10, Dph3, Mtarc2, Cd302, Pyroxd2, Cmc1, Mmp14, Grhpr, Cyp2c22, Trappc13, Psat1, Rpl10a, Psme1, Cops9, Cdh17, Cav1, Fabp7, Gamt, Micos10, Rpl23, Mpst,
Alg5, Slc38a4, Selenoh, Cdc50a, Plk2, Rnpep, Rbm10, Tspan3, Ctsl, Psmg1, RGD1561181, G3bp2, Rrp7a, Pnrc1, Prdx2, Cops4, Hspa5, Ctsf, Nfe2l2, Stmn1, Srm, Gabarap, LOC100910973, Fkbp11, Mst1,
Itih3, Taldo1, Ltap1, Txndc15, Adm, Tmem98, Cd1d1, Trappc2l, Guk1, Nubp1, Stx4, Cfl1, C5h1orf174, Glul, Cox7b, Rpsa, Derl1, Pmpca, Pdlim1, Ndufb11, Vps25, Arl2bp, Sdhd, Mfge8, Tceal8,
Urah, Babam2, Usp18, Ddx54, Sod1, Ola1, Ube2b, C1qbp, Tprg1l, Lyplal1, Laptm4b, Apoa1, Lgals3, Cebpd, Tmed9, Tpt1, Usp14, Spp2, Snx5, Ebpl, Mrfap1, Sec11a, Tmed10, Armcx3, Bcap31,
Rps20, Irak1, Cycs, Phb2, Lypla2, Ephx2, Ndufa3, Pon1, Diaph1, Cpb2, Dnajc15, Cib1, Lage3, Ckap5, Carhsp1, Ssr2, Nudt21, C1h11orf58, A2m, Sh3bgr, Mfn2, P4hb, Rps17, Echdc2, Psmb9,
Man2a1, Mrps5, Gnb1, Ndufb10, Akt1, Mif, Cavin3, Marcksl1, Ptgr1, Mrps24, Exosc4, Pdia3, Emc10, Eif4e2, Mrpl27, Rack1, Rnf128, Tmbim6, Minpp1, Depp1, S100a16, Urod, Acta1, RGD1564906, Havcr1,
Gbe1, Bex3, Tm4sf4, Vmp1, Lmbrd1, Itpa, Msrb1, Nomo1, Arhgef7, Rnf130, Commd9, Lcn2, Flna, Snrpel1, Ptprj, Cox7a2l, Immt, Ankrd13c, Rps6, Hmgn3, Mbd3, Gmfg, Erp29, Dync1li2, Wbp2,
Bcas2, Mrps35, Timm10, C2, Npc2, Rbm8a, Fundc1, Psmd2, Lamp1, Lamtor2, Rnf7, Ppdpf, Dsp, Ldha, Brox, Polr2g, Dusp3, Prdx4, Rps8, Hadh, LOC685548, Tars1, Bri3, Lman2l, C4bpb,
Ube2r2, Sec11c, Timcc, Mrps12, Rbbp7, Hexa, Cyp2c6, Prdx1, Smpd1, Bsg, Unc50, Rnls, Osbpl9, Ybx3, Ube2v2, Gars1, Atp6v1f, Zfand6, Pfdn5, Rps15, Tmem222, Gusb, Macroh2a1, Lhpp, Mrpl11,
Ugp2, Nipsnap3a, Suclg1, Rpl39, Pfdn1, Tceal9, Timm13, Cfi, Selenow, Gstm1, Gsta3, Fbxw5, Nme3, Trappc1, Slc25a3, Cdh1, Actl6a, Grn, Mrpl17, Atp5mc2, Tagln, Tmod3, Mogs, Snrnp27, Dis3l, Apoe,
Gadd45a, Nedd4, Maob, Ddx42, Cdipt, Rex1bd, Plat, Pop5, Acad8, Acads, Cp, Rab5if, Atp6v0b, Cxcl9, Pdia4, Ndufa5, Snw1, Tmem256, Apoc1, Nedd8, Rps19, Pole4, Plcg1, Stt3b, Hmgn1,
Nme1, Serpinb9, Dstn, Kmt5c, Creld2, Snx3, Btf3, Vangl1, Wdr83os, Pacc1, Plpp2, Orm1, Nob1, Nme2, Cyb5a, Ndufs7, Rbm39, Vps29, Atp5f1d, Zdhhc4, Nrep, Mrps7, Tmem128, Pgam1, Snn,
Dcakd, Sc5d, Ndufb5, Poglut1, Nap1l4, Pgk1, Polr3a, Mrps30, Pgls
